Gene list: L-Eflornithine (monohydrochloride)_NCI-H1792
Species: Homo sapiens
Database: Harmonizome dataset Tahoe Therapeutics Tahoe 100M Perturbation Atlas
Description: L-Eflornithine (monohydrochloride) perturbation in NCI-H1792 cell line (Tahoe Therapeutics)
Set type: drug perturbation
Association: gene-drug perturbation associations by differential expression of gene following drug perturbation
Measurement: gene expression by RNA-seq

Increased expression (100):
AKAP12, FNDC3B, GRB10, KDM2A, HSP90B1, UBR5, SDK1, HSP90AB1, RICTOR, PCBP2, GOLGA4, SOD2, SIK3, APLP2, VEGFA, RAB1A, P4HB, AKAP13, ATP13A3, MAP4K4, LOX, CD55, TRIO, RBM39, IGFBP3,
RBPJ, FAM13A, FHIP1A, MEF2A, ZEB2, USP34, SPAG9, HIVEP2, UBA6, WAC, FTH1, ITCH, UBC, COPA, NEDD4L, SETD5, HELZ, PIAS2, ELL2, ARIH1, VMP1, RAP1B, ERO1A, SEC31A, CD44,
NGLY1, KTN1, LRRFIP1, FLNB, PTPN12, PPP1R15A, KMT2C, SERPINE1, PDIA6, PDIA3, PPFIBP1, PICALM, LDHA, PABPC1, DOCK5, JMJD1C, ADD3, PARP8, PDK3, STK38L, MYH9, ABL2, UBE2H, ABTB2, CANX,
EEF1A1, SRP54, SEC23A, OGA, CAMK1D, P4HA1, ARHGAP5, ANKRD11, STRN3, NR3C1, HUWE1, HNRNPC, SUCO, USP3, HILPDA, TFPI, MBNL1, NFKBIA, PTK2, LHFPL2, CNOT2, GBE1, PDGFA, IQGAP1, MYO1B

Decreased expression (100):
MT2A, TMSB10, VIM, GAPDH, RPLP1, RPL35A, RPS19, RPS21, RPL36, RPL32, RPLP2, RPS29, HIF1A, ZBTB20, DPYD, RPL34, RPS24, COXFA4L3, IMMP2L, IER3, TPT1, FTL, RPL11, RPL37A, SYT1,
RPL12, RPL23, RPS6, HLA-B, LRMDA, EIF1, SLC38A1, VDAC1, RPS16, MBD5, RPL31, RPL17-C18orf32, RPL19, EXOC4, PDE4D, GRIK5, RPL9, MAGI2, RPL38, ATP5MC2, RPLP0, KCNQ5, ZNF804A, BCAS3, RPS25,
CDH13, DHRS3, SEC61G, RPS8, STXBP5, SUMF1, SAMD9, RPS13, TBL1X, MECOM, PHF14, ENOSF1, RPL28, NRG1, MIPOL1, TBC1D5, IFITM3, RPS10, RPS20, NAMPT, DDX60L, RPS3, NCOA7, GSTP1, RPS12,
STAT1, PAPPA, RPL30, RPL18, ATG7, ZMYND8, EIF5B, TFPI2, PARP14, NSMCE2, MYO9A, RPL7A, RPS23, CAVIN1, GCC2, RPS5, CDK13, RPS15, RALGAPA1, ISG15, RPS11, RPL13A, IFIH1, IFI6, CYP1B1
